Cell-essential genes in EW-7
Homo sapiens, BioGRID ORCS

Genes with a Scaled Bayesian Factor (BF) greater than 0 were identified as fitness genes (hits) for this cell line in this CRISPR screen. The modified BAGEL analysis computed gene-level BFs by the sgRNAs by averaging them instead of summing them. A 5% FDR threshold was used.

Cells: EW-7 (Ewing's Sarcoma Cell Line)
Setup: Timecourse, 14 Days
Phenotype: cell proliferation
Library: Human CRISPR Library v.1.1 (CRISPRn, knockout, Cas9)
Format: Pool, negative selection
Genes scored: 17995
Analysis: BAGEL
Hit criterion: Score.1 (Bayes Factor) > 0.0
Study: Behan FM (2019), PMID 30971826

Hits (1820):
USP17L5, HSPE1, RHOQ, SUMO2, ALG1L1P, RPL12, TMA7, DDX54, RPL7, SRSF11, POLR2E, NUP93, NIP7, YBX1, DENR, RPLP2, WDR18, SNAPC5, RBBP4, DDX49, UBE2M, CDT1, MFAP1, PPP4C, SF1,
NPM1, POLR3A, SRSF2, CDH11, RRS1, RUVBL2, PSMB6, WDR33, RBX1, RAD51, MED11, CPSF2, RPP21, PHB1, SPC25, WDR74, SMC5, KIF23, KARS1, SAE1, SRBD1, UXT, PRMT1, MDN1, DBR1,
RPL13, IGBP1, ATP6V1E1, NCBP1, ANAPC10, LONP1, WDR43, RBM25, CRNKL1, GPN2, TSLIG1, MED20, MCM7, XRCC6, UBE2D3, SF3B5, SF3B3, SF3B6, SF3A3, SART3, SARS1, RSL24D1, RRM1, RPSA, RPS8,
RPS7, RPS4X, RPS3, RPS28, RPS23, RPS21, RPS20, RPS19, RPS15A, RPS15, RPS14, RPS12, RPL8, RPL7A, RPL6, RPL5, RPL37A, RPL36A, RPL36, RPL34, RPL32, RPL31, RPL30, RPL3, RPL27A,
RPL26, RPL23, RPL21, RPL19, RPL18A, RPL15, RPL10A, RPA3, RAN, PUF60, PSMG4, PSMB3, PSMA6, PSMA3, PSMA2, PRPF38A, PRPF31, PRELID1, PPWD1, POP5, POLR3B, POLR2A, POLD1, PLK1, PHB2,
PCNA, PCID2, PAK1IP1, ORC6, LTO1, NUTF2, NUBP1, NPIPA5, NOP58, SNU13, NEDD8, NARS1, MED6, MAK16, MAD2L1, LYRM4, LUC7L3, LSM5, LSM3, KIF11, IMP3, IARS1, HSP90AB1, HMGCS1, H2BC7,
H2BC3, GTF2B, GPX4, RACK1, GINS1, GGPS1, FAM86B1, EWSR1, EIF6, EIF4A3, EIF4A1, EIF3F, EIF1AX, EEF1A1, DKC1, DHDDS, DARS1, CTDP1, CPSF3, COPB2, CKAP5, CDK4, CDC27, CCT6A, CCT3,
CCND1, CAPZB, BANF1, AURKB, ATP6V0D1, ARF4, ACTL6A, ABCE1, YRDC, YARS1, XAB2, WEE1, SKIC8, VPS25, VCY, USP18, UBL5, UBE2I, UBA52, POLR1F, TUBB, TOP2A, THOC2, SUPT5H, SS18L2,
SRSF3, SRP54, SRP19, SNRPG, SNRPF, SNRPE, SNRPD3, SNRPD1, SNRPA1, NOP56, GPKOW, RPLP1, TRIM8, SMU1, NOP16, DTL, H2BC9, SRSF7, RPF2, SBDS, RPS11, RCC1, GTPBP4, NAA50, TTC27,
PLGLB2, TRNT1, RPL17, UTP4, OGT, PRPF19, LSM2, UFD1, NCBP2, ATP6V0C, PSMD2, UBE2N, NAT10, CENPM, VCP, LAS1L, COPS5, RPL11, RBMX, POLR2C, ARL2, EEF2, MRPL34, TBL3, PKMYT1,
TAF6, POLR3K, HNRNPK, RRN3, EIF5A, SEC13, MED4, SNW1, CHMP2A, GTF2E2, CCNK, POLR2B, SNUPN, CNOT3, DIMT1, TRIM37, GNB1L, ATP6V1B2, PSMC3, SOD1, MARS1, ATR, NEDD1, CDC7, DHX36,
ACTR10, FANCI, PSMB4, CSE1L, XRN1, IPO11, ERCC3, CHMP4B, ARIH1, ATP6V1A, HEATR1, DHPS, CIAO2B, GINS4, XRN2, PRPF8, METAP1, RBBP6, RAD51C, SACM1L, NUP88, FAU, PFN1, WDHD1, BRF1,
NELFB, RPA2, VPS28, TONSL, POLR2F, MIS12, LSM7, WDR25, DAD1, PSMC4, PAFAH1B1, BIRC5, H2BC15, PRELID3B, USP7, GET3, COG3, SSU72, ERH, EIF3D, TOP1, CDC16, POP4, ZBTB35, NUCLEOLIN,
XRCC3, RPP38, ALG2, ZCCHC9, RPS5, CENPK, CHEK1, CHMP6, SEM1, DDX21, NCAPG, RANGAP1, EXOSC3, MCM5, FARSB, RFC4, DCTN6, TUBGCP3, ALG1, VMA22, NUP155, WDR75, RBMXL1, UBTF, HDAC3,
DHX9, NAA20, SNRPD2, CDC5L, MCM2, USP5, YPEL5, BRF2, TRAPPC3, TRMT112, XRCC2, NRDE2, NGDN, DYNC1I2, RCL1, ABCB7, DYNLRB1, TICRR, TAF1C, INTS9, EIF3CL, SMARCB1, PYROXD1, ALDOA, TOPBP1,
EIF3B, GRWD1, CIAO3, NOPCHAP1, COPB1, EIF1, GINS2, PSMA7, DDB1, EEF1B2, SAMM50, RPS16, NSMCE3, HNRNPL, RPS27A, UTP6, BUB3, RINT1, ELAC2, EXOC3, PSMB5, TBCB, DHX37, COPS2, PRPF38B,
NOB1, PLK4, TSG101, PSMA1, RGPD6, THOC5, RAD51D, FLI1, MAD2L2, VPS53, CARS1, DDX20, TOP3A, PES1, CINP, COPS6, RBBP8, PSMB2, INTS11, AARS1, CDK1, FIP1L1, EXOSC7, TUBGCP4, RSL1D1,
RIOK1, DDX47, ATP6V1C1, POLR1B, CHAF1B, SKP1, ATP5F1A, UTP20, ADAR, CDK11A, GTF2E1, NIFK, NSF, TERF1, FCF1, TRAPPC1, SRSF1, DDX56, TAF1, DNM2, MED31, ARMC7, CDC20, XRCC5, GMPPB,
METTL16, EIF3J, TARDBP, PSMD3, CDC45, UPF2, MTBP, LSM4, AFG2B, RPS18, PSMC1, NAPG, EIF3A, NPLOC4, HAUS5, ATP5F1D, RFC5, EIF2B2, HJURP, SLU7, TRAPPC2, CCT8, NUP50, NDUFC2-KCTD14, MCM3AP,
TNPO3, NOL9, TPR, STX5, NUS1, TPX2, PMF1, SYMPK, INCENP, LSM11, PPIL2, RPLP0, TUBG1, POLA2, RBM17, CHMP7, RTCB, CDC23, DCP2, TARS1, CTU1, EXOSC9, ARFRP1, SMC6, TSR2,
EXOSC2, ELL, PPP1R8, DNTTIP2, DOHH, BARD1, NRF1, CLP1, DEXI, NLE1, SYS1, DUT, ECD, RIOK2, ZPR1, EIF2B4, PSMD12, PSMD11, NUDT21, EIF4E, RPL4, SUPT6H, MCPH1, CENPC, SNRNP25,
CIAPIN1, BIRC2, SPCS3, PRAMEF6, EIF4G1, CDK9, NPAT, BNIP1, PFDN2, AAMP, NDUFB9, GEMIN4, TINF2, CSTF3, GGTLC2, LSG1, BCAS2, RPL28, BYSL, UTP15, NAPA, SDAD1, COPA, CSNK1A1, U2AF1,
RPL27, RBBP5, PPIAL4G, POLR2D, POLR2G, RPA1, TTC1, CRCP, RPL14, EIF3M, HINFP, FAAP24, NAA38, PSMD4, LARS1, DTYMK, RRP9, PWP2, EXOSC6, RFC3, CDC123, PCBP1, DDX11, WDR77, DDX18,
GTF2A2, H3C14, OSGEP, RNF20, KAT8, DNAJA3, KRT86, CMTR1, SNRNP27, SMC4, GTF3C5, HAUS3, NDUFA13, PHAX, CENPW, TBCD, MPHOSPH10, DGCR8, COG8, NELFCD, RPS24, TPRKB, EIF3I, GOLGA6A, PDRG1,
SUPT16H, DDA1, DHX16, PSMD6, RABGGTB, VDAC1, CDC42, MED22, EIF2S3, SENP6, BCCIP, TIMM44, SSRP1, ESPL1, CAPRIN1, RBM14, MED27, RNF113A, BUD31, IMP4, WDR3, DDX51, VARS1, TXNL4B, ELOB,
CDC37, GUK1, NDUFB10, MED18, NRDC, NSA2, SEH1L, DR1, EFL1, DONSON, SNAPC2, HIRA, DDOST, PSMA5, PSMD14, EIF1AD, MARS2, BUD23, ERVW-1, MRTO4, MTOR, POLR2H, CTNNBL1, PDE12, SRRM1,
PRIM1, UPF1, SNF8, NKAP, TOMM22, SPOUT1, LCE2A, POLR1C, POLR2I, RPS13, RPS9, SF3B2, PSMC6, RPL18, TUT1, POLR3C, WARS1, UROD, URI1, TXNL4A, SF3A2, PPP1CB, NUDC, FARSA, DDX10,
CDC73, NOL6, GNL3, CENPN, GRPEL1, MYC, ABT1, CTCF, ERCC2, DNAAF10, UTP11, DDX24, HSPA8, CWC22, VIRMA, SNRNP200, ATRIP, CDK12, POLR2K, NOP9, PAM16, THG1L, USP39, RIC1, IPO13,
GTF3C1, RPAP1, SNAPC3, ATP5F1C, GSPT1, TUBGCP2, GARS1, SMC3, SCFD1, H2BC4, DYNC1H1, FAM32A, ISCU, RPL13A, TRA2B, WDR48, SF3A1, USP10, TANGO6, SPDL1, ANAPC1, MCM6, COPS8, CCT2, AQR,
WDR82, HAPSTR1, PNPT1, EBNA1BP2, UNC50, ELP3, WDR12, FCGR1BP, NOP10, CIAO1, QARS1, ATP6V1G1, HAUS4, GTF3C2, YIPF5, RHEB, HNRNPU, ELP4, TP53RK, SAP18, PSMG1, TUBB8, RAD51B, RPS2, USP1,
PSMB7, ORC5, BRCA1, SRRT, XPR1, TFIP11, AFG3L2, FANCL, NOL8, NOLC1, BMS1, NOC2L, RPL7L1, MCM4, LIG1, RPL35, NUP85, YY1, NUBP2, RPL22L1, RNPS1, RMP24, YAE1, PSMG3, HSCB,
ZNF407, TEX10, BCLAF1, ENY2, SUGP1, CENPE, TDP2, POLR2L, VPS37A, RFWD3, CIP2A, C19orf53, GABPA, RPL22, PGAM4, PPIL4, WDR7, RMP64, RMI1, CLNS1A, ZNHIT2, POLE2, ATP6V1D, NDUFB3, POMP,
HAUS1, BCL2L2-PABPN1, FANCD2, POP1, PWP1, RPP14, SMC2, HUS1, PRC1, NOL7, MCTS1, PABPC1, CHCHD4, CCNH, DDX59, STAMBP, MZT1, MMS19, COX7B, NDUFB7, CCT7, FECH, NUP133, MTREX, NDC1,
KRTAP5-10, NAA15, LTV1, TRAPPC8, RPTOR, SNAPC1, TRMT5, LDHA, CDK7, EPRS1, PCBP2, MRPS10, EIF2B3, TIPRL, FNTB, RRM2, PPIL1, PMF1-BGLAP, BRIX1, ESCO2, AK4, TIMM9, RPP30, YKT6, INTS12,
SLC7A6OS, DHX15, DPH3, PGK1, NUF2, U2SURP, WDR36, ORC4, POP7, BRD4, RFC2, SMG6, NUP43, KIDINS220, YJU2, ATP6V1F, ANKLE2, DHX38, EMC7, COPE, PTPA, NVL, KPNB1, TOMM40, POLD3,
APEX2, DHX33, RNF168, GLRX3, EIF2S1, GLMN, EIF5, TFDP1, PCYT1A, PFDN6, EIF2B5, DSCR4, MT1E, VRK1, HAUS7, PAF1, MEPCE, THOC7, SETD1A, RNMT, PNO1, NOC4L, TRAPPC5, NDOR1, SUPV3L1,
RARS2, H2AC17, CHMP3, UTP25, AATF, HNRNPC, NUP214, VMA21, PCF11, CMPK1, INTS4, TUBGCP6, PSMD13, RPS29, SRFBP1, NDUFC2, CFAP298, RPS10, ISG15, RRP1, RAMAC, MRPL28, H3C13, RBM22, GTF3C4,
ALYREF, NMD3, NDUFC1, CHERP, ELP1, PNN, ACTR2, RPS6, NOL12, SCYL1, RTEL1, PIK3CA, PRMT5, INTS7, TXN, NOL10, MYBBP1A, CDC6, USPL1, SRPRB, SDHC, TTI1, EFTUD2, TAF10, UBA2,
ILF3, PPP4R3A, NUP160, GABPB1, GTF2F1, ACLY, U2AF2, WDR70, PRPF40A, THOC3, EXOSC8, RTF2, TRIAP1, NSMCE1, POTEJ, MRPL57, TBC1D3F, FBXO5, INTS1, H3-4, RABGGTA, RRP12, KIN, URB2, MBTPS1,
TUBA1B, KNTC1, DNAJC19, PHF5A, ZNHIT3, ANAPC5, F8A3, ATP6V1H, GTF2H1, AKIRIN2, DNAJC17, NHP2, H2BC13, GAGE12H, WDR1, TSR1, COG1, GNL2, PRPF4, NCAPH, ELOC, POLE, MRPL21, USP8, FMC1-LUC7L2,
ABCF1, KRTAP5-11, RAD1, PINX1, COG6, ECT2, SUPT4H1, TUBA1C, RNF103-CHMP3, SPC24, DICER1, MRPS25, GPN1, PPA1, MOCS3, NELFE, ARCN1, LSM10, TIMM10, SFSWAP, ALG14, AK6, GEMIN7, VCX2, UBA1,
SDE2, MSTO1, DAP3, PPP1R10, PSMA4, WBP4, DDX27, TRRAP, GEMIN5, RASA4, SART1, PRAC1, RPF1, CSNK2B, TMSB15A, TIMELESS, INTS3, PSMD7, BTF3, DMAP1, DUXA, RNGTT, TELO2, MIX23, ZBTB17,
NSL1, PTPN23, FANCM, MRPL17, GNL3L, POLD2, HCFC1, GEMIN8, ATP5F1B, MRPL43, ISG20L2, RBM28, LCE1E, SIN3A, CCDC86, ELP2, CCT5, RBM39, ATP2A2, TMEM183A, PPM1D, CTU2, TFRC, TCP1, DHFR,
PPP2CA, TAF1B, SMARCE1, RFT1, H3C8, PSMD1, PTBP1, RRP7A, SPRTN, SNRNP70, METTL14, ISCA1, SEC63, ANAPC4, SHQ1, EDF1, TSEN34, INTS8, ZNF705D, OPA1, TRAPPC11, CKS2, PISD, NDUFS1, MT1H,
DDX41, VMA12, PDCD11, DCLRE1B, CLSPN, ELP5, RGPD1, MRPL41, INO80, EGR2, BTAF1, NDC80, DCTN5, LCE1F, THOC1, RBM42, FBL, TSLIG3B, BOP1, ELOF1, KTI12, H2BC11, STX18, DROSHA, GTF2H2C,
MORF4L1, GOLGA8R, RBM8A, MAT2A, SASS6, USP37, CRIPTO, 729574, KRTAP9-4, H2AC6, SNRNP40, BRD7, MED14, CHORDC1, GPHRA, BRAP, CDC26, CENPA, SLC35B1, EMC3, KRTAP4-2, ZC3H13, NSMCE4A, LAGE3, UBE4B,
KRTAP5-6, RNPC3, CCNA2, GTF2H3, KANSL2, MCM10, PDCD7, PTPMT1, HSPA14, YARS2, H2AB1, TOMM20, SETDB1, COPZ1, DBF4, PRRC2A, PPP1R12A, RRP15, UBAP1, H2BC12, NHLRC2, COG7, ALG11, DIS3, H4C9,
GTF2A1, NDUFA3, POLA1, MCM3, DDX52, UQCRFS1, RPL24, TLK2, POLR1E, TRIM49D1, PIAS4, WDR55, CRCT1, SNRPB, HARS1, FDX2, RGP1, EXOSC5, MTRF1L, ATP5PO, RPL35A, ZNF830, ZNG1A, WDR5, POLR3E,
SLC39A7, BLTP2, RPAP3, COX7C, NDUFS5, EAPP, SEC61G, TMEM167A, GPN3, H2BC6, DHX30, GPS1, TMEM126B, CUL3, USP36, KIF4A, PELP1, POC1A, OSBP, UTP18, NDUFS8, GET1, ZNF335, NASP, NOP14,
DHFR2, E4F1, NDUFV1, NDUFA11, MDM4, LCE1A, SFPQ, CEBPZ, ATP5MG, SURF6, KRTAP4-11, YWHAE, NDUFA10, RBM19, ZNF622, VTI1B, DSN1, SPCS2, SMC1A, NDUFA8, EIF2S2, HTATSF1, FXN, MED28, TTF2,
MED21, SLBP, EEF1AKMT3, MRPL35, DPF2, RPRD1B, NBAS, ILF2, ORC1, DHX8, SNAPC4, LGALS9C, TUBGCP5, KDM1A, POLR3F, FAR2, DPAGT1, MED7, MRPL3, ATXN10, PPIE, BAK1, TIMM22, AP2S1, H2BC21,
SFR1, HAUS6, TBL1XR1, MED17, HBS1L, CHAF1A, MVK, ZNHIT6, CENPI, ZNF710, HMGCR, SKA2, REV3L, POT1, SNRPB2, CACTIN, COP1, XAGE3, UQCRC2, NUP98, ZNF207, POLR1A, RPL38, TSEN2, MRPS5,
THAP5, NAA25, RPP40, FKBP1A, NAA10, H2AB3, PDPK1, TMA16, TRMT6, SMNDC1, GMPS, NDUFB5, PIGY, ZMAT2, ALG13, TTI2, UQCRQ, UBB, UBE2C, TAF7, MAX, HMGA1, NDUFAF1, SMS, CENPQ,
TUBG2, RACGAP1, RNF216, H2AJ, IER3IP1, ADSL, BRCA2, ESS2, ATP5PB, ESF1, POM121C, SLC25A38, VPS18, LCE2C, GGTLC1, TRAPPC13, SRP9, MED30, BUD13, RPAP2, TIMM23, NELFA, TCOF1, COX17, DDX46,
RAD9A, NUFIP1, MFN2, DPCD, SLC39A10, MMS22L, NUDT4, KRT81, MED26, GET4, NOM1, SNRNP35, EIF5AL1, VPS54, KRTAP21-1, GTF2IRD2B, RPL37, INHBE, TAF2, ZNG1C, ATP6AP1, COG4, INTS2, ELOA, MRPL32,
MRPL4, TPI1, MRPL48, FANCC, AFG2A, MRPL46, MAGEA9B, PRR13, FANCA, ARPP19, RSRC2, PGS1, MRPL50, RPS19BP1, GEMIN6, TUBE1, RAE1, ZFC3H1, NMT1, PTMA, SETD2, TAF1A, PGGT1B, SSB, PDCD5,
MEPE, TAF8, SGF29, AHCTF1, SUGT1, NUP205, DEFB103A, EEF2KMT, NDUFA5, HPF1, TRAIP, PPIA, GINS3, MRPL45, COQ4, YWHAZ, UTP14A, FNTA, MED29, IST1, UBE2NL, JTB, RNF40, MT1B, SGO1,
GTF3C3, RWDD4, SYF2, TIPIN, SCD, TFB2M, CHTF8, EIF3H, PKM, OIP5, DPM2, PRDM10, ZNF574, SARS2, BAZ1B, GAPDH, INS, RBM48, RTF1, MRPL42, METTL15, RUVBL1, ZNF285, DDX5, H2AC16,
KRTAP5-8, DDX6, SRCAP, UTP23, MDM2, AURKA, H2BC26, NUMA1, MICOS10, RAD21, UBE2V1, GOSR2, PRPF18, KRR1, PPHLN1, ATP6V0B, UBA6, ACTR8, BRD2, PFDN5, STAG2, MRPS2, VPS13D, LIN52, SVBP,
NDUFA6, DDX1, MAGOHB, DNAJC8, RTRAF, H2AC12, MRPL16, CMTR2, SLX4, SRPRA, CDC40, RBMX2, BANP, ZWILCH, SPDYE1, MRPL37, CYCS, BACC1, EIF4E2, SLC25A26, CRLS1, BAP1, TRIM49, GBF1, IARS2,
LRRC37A3, NFYB, TYMS, NAE1, LGALS9, EEF1G, GLRX5, CENPL, WDR73, HYPK, MASTL, VPS36, CXCL2, POLR1G, AGAP6, LCE2D, PPP4R2, SF3B4, AIRIM, MED19, SNRNP48, RARS1, URM1, PRAMEF5, NDUFS2,
NSMCE2, MED1, UBE2L3, PNISR, WAC, H2AC7, UQCRC1, YTHDC1, KRABD4, MRPS27, H2BC17, HNRNPH1, RAD17, TAF5, MYL12A, RTTN, CHMP5, HAUS8, NDUFB8, TTC4, BRPF1, H3C4, SRSF6, DNAJB6, FAM25A,
PTTG1, H2AC15, CCDC12, IDI1, SPANXD, ZWINT, MRPL47, DET1, HSPA9, IMMT, ORC2, SRP68, ANAPC11, PDSS1, VCF2, PRPF6, TAF12, TIMCC, SBNO1, NDUFS3, HSPD1, SLC25A5, ATP5PD, NKAIN2, MPHOSPH6,
NT5DC1, NDUFB4, PRP4K, KCNC1, CCDC181, SUDS3, BUB1B, STRAP, MRPL10, EXOSC4, FAM185A, EIF3C, EP400, YTHDF2, KRTAP5-1, H3-5, SLIRP, ISCA2, QRSL1, MRPS22, HNRNPM, PYURF, CFLAR, KRTAP5-3, RPAIN,
C8orf33, UCHL5, IGLON5, GBP5, UQCRH, USE1, TTK, IRF2, RPUSD4, RP9, DNAJC9, SSX2, RUMY4, MTIF2, MRPL23, COX4I1, TGS1, ZNF212, IK, BRAT1, PRB1, CWF19L2, LRPPRC, THAP1, NDUFA9,
TAMM41, FSAF1, FUBP1, FRG2C, ANAPC2, NAA30, PSMG2, ANKRD49, GAR1, RANBP3, ANLN, H2BC5, LSM14A, FCER1A, MRGBP, PTPN11, NUDCD3, HIGD2A, PIK3C3, ARPC3, DYNLL1, DIS3L2, BPTF, RPE, RDM1,
PREB, NCAPH2, PTMS, UBA3, NIT2, PPAN, NIPBL, RPN2, PI4KA, NACA, H2BC8, H2AC14, PDCD2, SAFB, SAP30BP, FANCF, LSM6, COG5, ATP5PF, SMG5, CCT4, RBSN, SLC25A3, RNF11, PSMB1,
CD8B, MRPS16, WTAP, H2AC11, SON, MRPS12, XRCC4, COIL, SMARCA4, DPY30, MPHOSPH8, RANBP1, SRP14, PRPF39, MRPL38, MRPS14, TSEN54, RRP36, NUP54, LIN9, NDUFB1, CMC2, NDUFB2, GFM1, CPSF6,
MRPS31, LENG1, LGSN, TTC14, ANKRD11, RFC1, ZNF593, METTL5, TAF13, SMG1, PPP1R7, POU5F1, MRPS33, TAX1BP3, FANCB, SUB1, XPOT, TEDC1, SSBP3, MRPS34, HAUS2, PRAMEF1, THRSP, CDCA8, TIMM13,
KAT5, CCDC59, ADAT3, VDAC2, MRPL44, METTL3, IFNA21, SNRPC, PHF12, RPS25, PLAC9, MRPL24, XPO1, NOL11, ATP6AP2, TUBB2B, THAP12, KRTAP19-6, SSBP1, H2AC25, EDC4, CCDC144NL, NFRKB, POLR2M, NR2C2AP,
TWNK, NDUFAF4, MBTPS2, DCTN3, NDUFS7, RNASEK, JMJD6, PTCD3, DDX55, PPP2R1A, KMT2D, KCNJ9, KCNMB4, RIF1, FAM86C1P, EMC1, GOLT1B, MBTD1, CXADR, MAU2, NCKAP5L, TOX4, MANBAL, EXOC1, CCNB1,
VCX, TRMT10C, BTBD7, PTAR1, OLA1, INO80B, ACTB, SLF2, CMC1, DAP, DSCC1, MED8, MED9, MTFMT, MRPL36, PMPCB, IDH3A, UBC, URB1, KIF20A, LCMT1, ZEB2, ATP5MC2, ZC3H18, PAPOLA,
HDIP1, BET1, KRTAP12-4, ARGLU1, MRPL55, PTP4A1, TFAM, RNF4, SRP72, LCE2B, CASTOR3P, DDI2, SPRR2G, UBE2T, ZNF236, EIF5B, MRPL11, LCE3D, BCL2L1, DRAP1
